Organism: Homo sapiens
Source: Enrichr library LINCS L1000 Chem Pert
Set type: genes differentially expressed after treatment with a drug or compound
Resource: https://clue.io/

Up-regulated or higher (22):
- CCR3 (C-C motif chemokine receptor 3)
- C6orf62 (chromosome 6 open reading frame 62)
- DCTN5 (dynactin subunit 5)
- CDK13 (cyclin dependent kinase 13)
- STX1A (syntaxin 1A)
- DNMT1 (DNA methyltransferase 1)
- DNTTIP2 (deoxynucleotidyltransferase terminal interacting protein 2)
- PLS1 (plastin 1)
- NOTCH1 (notch receptor 1)
- DNAH3 (dynein axonemal heavy chain 3)
- CCDC144A (coiled-coil domain containing 144A)
- CCNA2 (cyclin A2)
- AAK1 (AP2 associated kinase 1)
- HBS1L (HBS1 like translational GTPase)
- ADAMTS8 (ADAM metallopeptidase with thrombospondin type 1 motif 8)
- SFRP1 (secreted frizzled related protein 1)
- NOLC1 (nucleolar and coiled-body phosphoprotein 1)
- KCNQ2 (potassium voltage-gated channel subfamily Q member 2)
- PLPBP (pyridoxal phosphate binding protein)
- ADH5 (alcohol dehydrogenase 5 (class III), chi polypeptide)
- EIF4B (eukaryotic translation initiation factor 4B)
- GNAI2 (G protein subunit alpha i2)

Down-regulated or lower (18):
- ADM (adrenomedullin)
- ARHGAP25 (Rho GTPase activating protein 25)
- ARID5B (AT-rich interaction domain 5B)
- BBIP1 (BBSome interacting protein 1)
- C11orf71 (chromosome 11 open reading frame 71)
- CCDC59 (coiled-coil domain containing 59)
- CHD7 (chromodomain helicase DNA binding protein 7)
- DHX29 (DExH-box helicase 29)
- FAM149B1 (family with sequence similarity 149 member B1)
- HLA-DMA (major histocompatibility complex, class II, DM alpha)
- HLA-DRA (major histocompatibility complex, class II, DR alpha)
- LINC01565 (long independently transcribed non-coding RNA 1565)
- MISP (mitotic spindle positioning)
- PRCP (prolylcarboxypeptidase)
- RFX5 (regulatory factor X5)
- SH3BP5 (SH3 domain binding protein 5)
- SMNDC1 (survival motor neuron domain containing 1)
- TCERG1 (transcription elongation regulator 1)

Gene list: CPC012 HA1E 6H-BRD-A19248578-10.0
